# CPC006 CORL23 6H-16-hydroxytriptolide-0.08

Organism: Homo sapiens
Source: Enrichr library LINCS L1000 Chem Pert
Set type: genes differentially expressed after treatment with a drug or compound
Resource: https://clue.io/

Up-regulated or higher (69):
- ADCK2 (aarF domain containing kinase 2)
- AGPAT4 (1-acylglycerol-3-phosphate O-acyltransferase 4)
- ALOX5AP (arachidonate 5-lipoxygenase activating protein)
- APEX1 (apurinic/apyrimidinic endodeoxyribonuclease 1)
- APOA1 (apolipoprotein A1)
- APOBEC3A (apolipoprotein B mRNA editing enzyme catalytic subunit 3A)
- ATP6V0A2 (ATPase H+ transporting V0 subunit a2)
- B4GALT7 (beta-1,4-galactosyltransferase 7)
- BLOC1S1 (biogenesis of lysosomal organelles complex 1 subunit 1)
- BTBD7 (BTB domain containing 7)
- CAPN3 (calpain 3)
- CCDC7 (coiled-coil domain containing 7)
- CCDC81 (coiled-coil domain containing 81)
- CCKAR (cholecystokinin A receptor)
- CCND2 (cyclin D2)
- CD163 (CD163 molecule)
- CD4 (CD4 molecule)
- CDC5L (cell division cycle 5 like)
- CEP135 (centrosomal protein 135)
- CLDN18 (claudin 18)
- COL2A1 (collagen type II alpha 1 chain)
- COX7A2 (cytochrome c oxidase subunit 7A2)
- CRBN (cereblon)
- CXCR3 (C-X-C motif chemokine receptor 3)
- CYP1A2 (cytochrome P450 family 1 subfamily A member 2)
- DMAC2 (distal membrane arm assembly component 2)
- DNAJC16 (DnaJ heat shock protein family (Hsp40) member C16)
- DPT (dermatopontin)
- FEV (FEV transcription factor, ETS family member)
- FMO5 (flavin containing dimethylaniline monoxygenase 5)
- FRMPD4 (FERM and PDZ domain containing 4)
- FUBP1 (far upstream element binding protein 1)
- GLO1 (glyoxalase I)
- GRIN2A (glutamate ionotropic receptor NMDA type subunit 2A)
- GUSBP11 (GUSB pseudogene 11)
- ID2 (inhibitor of DNA binding 2)
- IFT81 (intraflagellar transport 81)
- IGFBP1 (insulin like growth factor binding protein 1)
- IGFBP2 (insulin like growth factor binding protein 2)
- IL27RA (interleukin 27 receptor subunit alpha)
- ITCH (itchy E3 ubiquitin protein ligase)
- ITIH4 (inter-alpha-trypsin inhibitor heavy chain 4)
- KCNH6 (potassium voltage-gated channel subfamily H member 6)
- KRT85 (keratin 85)
- LBR (lamin B receptor)
- NCK2 (NCK adaptor protein 2)
- NEUROG3 (neurogenin 3)
- NPM1 (nucleophosmin 1)
- NRP1 (neuropilin 1)
- NUP85 (nucleoporin 85)
- PDIA6 (protein disulfide isomerase family A member 6)
- PPIG (peptidylprolyl isomerase G)
- PPP2R5D (protein phosphatase 2 regulatory subunit B'delta)
- PTPRC (protein tyrosine phosphatase receptor type C)
- PVALB (parvalbumin)
- PVR (PVR cell adhesion molecule)
- RNF19A (ring finger protein 19A, RBR E3 ubiquitin protein ligase)
- SLC25A46 (solute carrier family 25 member 46)
- SRSF11 (serine and arginine rich splicing factor 11)
- TBC1D1 (TBC1 domain family member 1)
- TNFAIP8 (TNF alpha induced protein 8)
- TPI1 (triosephosphate isomerase 1)
- USP6NL (USP6 N-terminal like)
- WFDC8 (WAP four-disulfide core domain 8)
- ZSCAN18 (zinc finger and SCAN domain containing 18)
- ZSCAN2 (zinc finger and SCAN domain containing 2)
- ZSCAN5A (zinc finger and SCAN domain containing 5A)
- ZSWIM1 (zinc finger SWIM-type containing 1)
- ZWINT (ZW10 interacting kinetochore protein)

Down-regulated or lower (88):
- MTCL1 (microtubule crosslinking factor 1)
- HLA-C (major histocompatibility complex, class I, C)
- FOXC2 (forkhead box C2)
- ATP2C1 (ATPase secretory pathway Ca2+ transporting 1)
- KAT7 (lysine acetyltransferase 7)
- ADK (adenosine kinase)
- BRD4 (bromodomain containing 4)
- HOXD10 (homeobox D10)
- AGK (acylglycerol kinase)
- TCERG1 (transcription elongation regulator 1)
- CEP131 (centrosomal protein 131)
- PHGDH (phosphoglycerate dehydrogenase)
- CENPC (centromere protein C)
- CCHCR1 (coiled-coil alpha-helical rod protein 1)
- WASHC4 (WASH complex subunit 4)
- LSM14A (LSM14A mRNA processing body assembly factor)
- MTERF3 (mitochondrial transcription termination factor 3)
- LIPA (lipase A, lysosomal acid type)
- SORBS3 (sorbin and SH3 domain containing 3)
- BHLHE40 (basic helix-loop-helix family member e40)
- NOX4 (NADPH oxidase 4)
- ANPEP (alanyl aminopeptidase, membrane)
- BCR (BCR activator of RhoGEF and GTPase)
- H2BC8 (H2B clustered histone 8)
- FN1 (fibronectin 1)
- AMACR (alpha-methylacyl-CoA racemase)
- BHMT (betaine--homocysteine S-methyltransferase)
- CARMIL1 (capping protein regulator and myosin 1 linker 1)
- UBQLN2 (ubiquilin 2)
- TMCO1 (transmembrane and coiled-coil domains 1)
- AMDHD2 (amidohydrolase domain containing 2)
- TEX264 (testis expressed 264, ER-phagy receptor)
- IGHM (immunoglobulin heavy constant mu)
- GATA1 (GATA binding protein 1)
- CD6 (CD6 molecule)
- GPD2 (glycerol-3-phosphate dehydrogenase 2)
- CTSD (cathepsin D)
- ESR1 (estrogen receptor 1)
- POLE2 (DNA polymerase epsilon 2, accessory subunit)
- CA4 (carbonic anhydrase 4)
- CALU (calumenin)
- CAST (calpastatin)
- HDAC6 (histone deacetylase 6)
- SLC35A1 (solute carrier family 35 member A1)
- ANKRD10 (ankyrin repeat domain 10)
- C5 (complement C5)
- EML3 (EMAP like 3)
- CDH4 (cadherin 4)
- ELF5 (E74 like ETS transcription factor 5)
- NUDT7 (nudix hydrolase 7)
- ANK1 (ankyrin 1)
- AURKA (aurora kinase A)
- MDN1 (midasin AAA ATPase 1)
- RAB3GAP1 (RAB3 GTPase activating protein catalytic subunit 1)
- CUL9 (cullin 9)
- HSPH1 (heat shock protein family H (Hsp110) member 1)
- LHX1 (LIM homeobox 1)
- HNF4A (hepatocyte nuclear factor 4 alpha)
- TLR5 (toll like receptor 5)
- CHPF2 (chondroitin polymerizing factor 2)
- FNBP1 (formin binding protein 1)
- EGFR (epidermal growth factor receptor)
- SMNDC1 (survival motor neuron domain containing 1)
- ST7 (suppression of tumorigenicity 7)
- CEP104 (centrosomal protein 104)
- KLHL21 (kelch like family member 21)
- CTTN (cortactin)
- ALX3 (ALX homeobox 3)
- HFE (homeostatic iron regulator)
- BDH2 (3-hydroxybutyrate dehydrogenase 2)
- ARID5B (AT-rich interaction domain 5B)
- FAM149B1 (family with sequence similarity 149 member B1)
- ZNF586 (zinc finger protein 586)
- SLC5A6 (solute carrier family 5 member 6)
- ADH5 (alcohol dehydrogenase 5 (class III), chi polypeptide)
- ASAP2 (ArfGAP with SH3 domain, ankyrin repeat and PH domain 2)
- DOCK6 (dedicator of cytokinesis 6)
- ATP6V1E1 (ATPase H+ transporting V1 subunit E1)
- QTGAL (queuosine-tRNA galactosyltransferase)
- HOMER2 (homer scaffold protein 2)
- SH3BP5 (SH3 domain binding protein 5)
- ATP1B1 (ATPase Na+/K+ transporting subunit beta 1)
- FBXL6 (F-box and leucine rich repeat protein 6)
- DICER1 (dicer 1, ribonuclease III)
- KHDRBS3 (KH RNA binding domain containing, signal transduction associated 3)
- CYLD (CYLD lysine 63 deubiquitinase)
- ATP5F1D (ATP synthase F1 subunit delta)
- TWF2 (twinfilin actin binding protein 2)
